# Down Syndrome C0013080 human GSE5390 sample 277

Organism: Homo sapiens
Source: Enrichr library Disease Perturbations from GEO
Set type: genes differentially expressed in disease samples or models against controls
Resource: http://www.ncbi.nlm.nih.gov/geo/

Up-regulated or higher (460):
NR2E1, ARHGDIB, TXNIP, GREM1, LY96, SH3GLB2, SRGN, CYP1B1, GNG12, PADI2, DDX17, UBE2W, MT1M, SLC2A10, ANGPTL4, CSTB, C1QB, MYO1D, HLA-DRB5, ITGB2, LPIN1, GABRA2, CAPN3, MFHAS1, AASDHPPT,
KRABD4, ARHGAP5, HLA-E, RAB5C, ABHD17B, SPATA20, CSF1R, COL4A5, ATRAID, WAC, MYH9, ARPC1B, CTSO, PLAAT3, MT1E, MORC3, MGP, SGK1, PABPC1, USP1, POGK, ANXA1, HEBP2, DDR1, GJA1,
TRIL, ADAM9, CDH19, NECAP2, PEG10, HCLS1, KIF1A, PECAM1, TMEM50B, PSAT1, ATF1, TRIM22, WASF2, PALLD, GABRG2, USP16, EMP3, HAT1, IFITM3, HACD3, FCHSD2, ANKRD13C-DT, MT1X, TAB2, CHST7,
HLA-DRA, RHOBTB3, NOL4, NKX2-2, LAP3, JUP, SLC7A5, MYOT, TPD52L1, SYNJ1, GPR6, CCN1, TIMP1, SMC3, PHACTR1, CAPRIN1, PTTG1IP, NDRG2, TIE1, SPP1, SCP2, NPC2, GCLC, KLF2, ADORA2B,
GRAMD2B, DCN, MAFF, DDX21, APPL2, HLA-DPB1, MID1IP1, CA2, SERINC5, C3, CNNM3, LTBP3, RLIM, PDGFC, SORT1, KAT2B, C4A, TGFBI, CLDN10, SLC38A2, NTSR2, SLC31A2, SGPP1, CD55, PODXL,
STAT3, CAV1, LTN1, NEK7, SELENOT, AQP1, NES, FHL1, PTPN4, CALB2, LPAR6, EPHX1, BSG, PCDHGA5, FAM107A, LYN, PIGP, ZNF423, TAX1BP3, TMX1, ID4, IFITM2, CRYAB, PLXNB3, CLIC4,
ANXA4, ABCB1, COLEC12, RGCC, SYN2, NR1D2, ZNF12, SLC6A12, TGFBR3, SUMO3, RNASE6, TBL1XR1, IRF2, TMBIM1, TRIM23, SLC2A5, PCYOX1, SSBP3, CDC50A, HSPB1, CRYZL1, USP25, CD59, HMGN1, CSGALNACT1,
EPS8, C2CD2, SLC6A15, GALNT7, VSIG4, ERBIN, RGS1, IFNGR1, SEPTIN10, LAMP2, IFITM1, BACE2, LAPTM5, FRYL, ANKRD36B, MACROH2A1, TYROBP, KLF4, NTRK2, IGFBP3, SLC30A1, IGFBP4, C1QA, SLCO4A1, CREG1,
TIMP3, EIF2S3, HCK, APOLD1, MCUR1, QKI, BDH2, RHOQ, WLS, UGT8, RCBTB1, LRP10, GATM, VEZF1, CX3CR1, CD9, SPAG9, GLYR1, CPNE3, TMEM176B, EMP2, PNP, VAMP3, SH3GLB1, S100B,
STOM, TMED5, WDR26, TUBB6, GLUL, MAOB, ZHX2, PPP1R1A, HLA-DMA, ETNPPL, GPR37, VIM, RBM42, BTG3, RAB9A, SYNGR2, ADM, ADI1, SON, DBI, MCTP1, GET1, NRIP1, ALOX5AP, DCTN4,
NT5DC2, PSMG1, CD302, CETN3, MS4A6A, CXCR4, FCGR3B, KCTD12, ANXA3, LOC100505584, MTUS1, ADGRG1, XIST, PICALM, OGDH, ABL1, RDX, RHOB, FCGR1BP, ITPKB, BLNK, SMAD7, HLA-DPA1, ARF1, CD163,
FABP7, DPYSL3, GDE1, PLSCR4, RNASET2, APOD, WFS1, ERLIN2, TOB1, SCARB2, CD74, SAMSN1, DPYD, FCGR1CP, RASL12, BBOX1, RHOA, GPR88, BTG1, ID1, SWAP70, MSN, NAA35, TMEM230, TCEA1,
ADD3, CNTN1, MT2A, COL6A2, SCN2A, FZD3, ITPRID2, PIEZO1, TMEM123, PEA15, TMEM106B, ANXA5, BPTF, CHSY1, PKD2, PLPP3, ISOC1, SDC4, RCBTB2, FERMT2, TRAM1, ABI1, AGAP1, EFEMP1, SALL1,
CLIC1, NAA15, SPARC, CCN2, AQP4, PON2, SDC2, DARS1, RGS20, BHLHE41, DUSP1, SERPINB6, LAMB2, ARHGAP12, MFSD6, S100A11, F13A1, ADH5, VAMP8, LRIG1, CD93, AIDA, EVI2A, FCGR2A, SNX2,
PIK3C2A, TNFRSF1B, SYPL1, UBXN4, ENPP2, SFRP1, SH3BP4, CORO1C, TTC3, SLA, SIK1, PCDHGA6, KDM6A, ZFYVE21, FCGBP, EXOC5, LEPROT, CTR9, DSP, ANXA2, TMBIM6, JAM2, VWF, CBS, FYN,
TSPO, PLTP, PLAT, ATP1A3, MRPL39, B2M, OLIG2, ARMC1, CBR3, TJP2, LSAMP, CBR1, CDH5, SERPINA3, SH3BGRL, ZMYND11, HLA-DQA1, KRCC1, TJP1, TREM2, TMEM47, IL6ST, HILPDA, DDIT4, EDNRB,
STAG2, ICAM2, HLA-B, HSPA2, MX1, TIAM1, CHPT1, HYAL2, ENO1, NLK, GPNMB, SLCO2B1, PFN1, HAMP, HLA-DRB1, ABCG1, MT1H, PRKX, ADAMTS1, FCGR3A, NCAM2, B3GALNT1, VCAN, GLG1, CNN3,
LRP4, SERPINA1, CD14, FCER1G, CFAP298, LY86, PEX6, RIT1, TMEM176A, PHF11, HSPA13, NDP, MAPK1, TTLL7, TMEM255A, PGRMC1, MSH2, EDIL3, TAGLN, SEPTIN2, PMP2, MAGI2, CAPG, ANKRD36, ZEB2,
LIPA, OSBPL11, CTSC, JPH3, RHBDF2, SGMS1, DGKG, CLDND1, PABPC3, DDAH2

Down-regulated or lower (140):
- CHGB (chromogranin B)
- TUBB7P (tubulin beta 7 pseudogene)
- DIP2A (DIP2 acetate--CoA ligase A)
- TMEM158 (transmembrane protein 158)
- HSPA6 (heat shock protein family A (Hsp70) member 6)
- DNAJC7 (DnaJ heat shock protein family (Hsp40) member C7)
- UQCRH (ubiquinol-cytochrome c reductase hinge protein)
- RPS4Y1 (ribosomal protein S4 Y-linked 1)
- PRR11 (proline rich 11)
- UQCR11 (ubiquinol-cytochrome c reductase, complex III subunit XI)
- CCL8 (C-C motif chemokine ligand 8)
- SLC30A3 (solute carrier family 30 member 3)
- CCKBR (cholecystokinin B receptor)
- R3HDM2 (R3H domain containing 2)
- BEX3 (brain expressed X-linked 3)
- GSTT2 (glutathione S-transferase theta 2 (gene/pseudogene))
- CYP2W1 (cytochrome P450 family 2 subfamily W member 1)
- RPH3A (rabphilin 3A)
- EIF1AY (eukaryotic translation initiation factor 1A Y-linked)
- RAB15 (RAB15, member RAS oncogene family)
- SLC36A1 (solute carrier family 36 member 1)
- STXBP5L (syntaxin binding protein 5L)
- TARBP1 (tRNA guanosine 2 -O-methyltransferase TARBP1)
- SCG2 (secretogranin II)
- POLR2J3 (RNA polymerase II subunit J3)
- ASNS (asparagine synthetase (glutamine-hydrolyzing))
- BEND5 (BEN domain containing 5)
- NLGN4Y (neuroligin 4 Y-linked)
- ELAVL4 (ELAV like RNA binding protein 4)
- NEFH (neurofilament heavy chain)
- VGF (VGF nerve growth factor inducible)
- EGR1 (early growth response 1)
- ATF4 (activating transcription factor 4)
- FBXW12 (F-box and WD repeat domain containing 12)
- PCSK1 (proprotein convertase subtilisin/kexin type 1)
- HBD (hemoglobin subunit delta)
- AMY2B (amylase alpha 2B)
- FBXW7 (F-box and WD repeat domain containing 7)
- CDK5R2 (cyclin dependent kinase 5 regulatory subunit 2)
- MICAL1 (microtubule associated monooxygenase, calponin and LIM domain containing 1)
- SCN1B (sodium voltage-gated channel beta subunit 1)
- USP9Y (ubiquitin specific peptidase 9 Y-linked)
- IPCEF1 (interaction protein for cytohesin exchange factors 1)
- NPTX2 (neuronal pentraxin 2)
- SERF2 (small EDRK-rich factor 2)
- RPL38 (ribosomal protein L38)
- GTPBP8 (GTP binding protein 8)
- PPEF1 (protein phosphatase with EF-hand domain 1)
- RGS2 (regulator of G protein signaling 2)
- EGR4 (early growth response 4)
- NOTCH2NLA (notch 2 N-terminal like A)
- TBC1D3H (TBC1 domain family member 3H)
- DDRGK1 (DDRGK domain containing 1)
- HBA1 (hemoglobin subunit alpha 1)
- KCNS1 (potassium voltage-gated channel modifier subfamily S member 1)
- TESC (tescalcin)
- RND3 (Rho family GTPase 3)
- CXCL10 (C-X-C motif chemokine ligand 10)
- SCD5 (stearoyl-CoA desaturase 5)
- GTF2H3 (general transcription factor IIH subunit 3)
- FGF9 (fibroblast growth factor 9)
- COX7A1 (cytochrome c oxidase subunit 7A1)
- KIAA0894
- UQCRQ (ubiquinol-cytochrome c reductase complex III subunit VII)
- SERPINH1 (serpin family H member 1)
- HSPA1A (heat shock protein family A (Hsp70) member 1A)
- PLCXD1 (phosphatidylinositol specific phospholipase C X domain containing 1)
- MYOM2 (myomesin 2)
- IER5 (immediate early response 5)
- CACNB4 (calcium voltage-gated channel auxiliary subunit beta 4)
- RND1 (Rho family GTPase 1)
- HOMER1 (homer scaffold protein 1)
- TAOK1 (TAO kinase 1)
- OPHN1 (oligophrenin 1)
- ZNF365 (zinc finger protein 365)
- COX7A2 (cytochrome c oxidase subunit 7A2)
- STMN2 (stathmin 2)
- TPBG (trophoblast glycoprotein)
- MORN1 (MORN repeat containing 1)
- CCK (cholecystokinin)
- DDX3Y (DEAD-box helicase 3 Y-linked)
- HSD17B7 (hydroxysteroid 17-beta dehydrogenase 7)
- SPEF1 (sperm flagellar and cilia associated 1)
- ABO (ABO, alpha 1-3-N-acetylgalactosaminyltransferase and alpha 1-3-galactosyltransferase)
- RASGRP1 (RAS guanyl releasing protein 1)
- KRT5 (keratin 5)
- CEBPE (CCAAT enhancer binding protein epsilon)
- SYT2 (synaptotagmin 2)
- KDM5D (lysine demethylase 5D)
- CRH (corticotropin releasing hormone)
- HIVEP2 (HIVEP zinc finger 2)
- SH2B2 (SH2B adaptor protein 2)
- PODNL1 (podocan like 1)
- SPATA2L (spermatogenesis associated 2 like)
- NEUROD6 (neuronal differentiation 6)
- NRN1 (neuritin 1)
- TTTY15 (testis expressed transcript, Y-linked 15)
- DEFA3 (defensin alpha 3)
- TAC1 (tachykinin precursor 1)
- FLCN (folliculin)
- MZT2B (mitotic spindle organizing protein 2B)
- NNAT (neuronatin)
- CACNA2D3 (calcium voltage-gated channel auxiliary subunit alpha2delta 3)
- ZNF721 (zinc finger protein 721)
- MIR124-1HG (MIR124-1 host gene)
- SERF1A (small EDRK-rich factor 1A)
- NUAK1 (NUAK family kinase 1)
- PVALB (parvalbumin)
- COX5B (cytochrome c oxidase subunit 5B)
- HBB (hemoglobin subunit beta)
- NDUFB2 (NADH:ubiquinone oxidoreductase subunit B2)
- CHGA (chromogranin A)
- NCALD (neurocalcin delta)
- HAUS2 (HAUS augmin like complex subunit 2)
- RBFOX1 (RNA binding fox-1 homolog 1)
- PARD6A (par-6 family cell polarity regulator alpha)
- RPS11 (ribosomal protein S11)
- AOPEP (aminopeptidase O (putative))
- SST (somatostatin)
- HSPB3 (heat shock protein family B (small) member 3)
- MFSD11 (major facilitator superfamily domain containing 11)
- LBH (LBH regulator of Wnt signaling pathway)
- ATP8B1 (ATPase phospholipid transporting 8B1)
- FABP6 (fatty acid binding protein 6)
- KCNF1 (potassium voltage-gated channel modifier subfamily F member 1)
- BTBD8 (BTB domain containing 8)
- ARC (activity regulated cytoskeleton associated protein)
- TAGLN3 (transgelin 3)
- IL6 (interleukin 6)
- SOBP (sine oculis binding protein homolog)
- ZNF160 (zinc finger protein 160)
- VILL (villin like)
- PNOC (prepronociceptin)
- SNRPN (small nuclear ribonucleoprotein polypeptide N)
- POLR1B (RNA polymerase I subunit B)
- UBQLN4 (ubiquilin 4)
- GSTT1 (glutathione S-transferase theta 1)
- HSPA1B (heat shock protein family A (Hsp70) member 1B)
- FBXO9 (F-box protein 9)
- ZNF611 (zinc finger protein 611)

Study: GSE5390
